Organism: Homo sapiens
Source: Harmonizome dataset Tahoe Therapeutics Tahoe 100M Perturbation Atlas
Set type: drug perturbation
Association: gene-drug perturbation associations by differential expression of gene following drug perturbation
Measurement: gene expression by RNA-seq

Increased expression (100):
HIVEP2, PDLIM5, MBNL1, INTS6, VCL, FOXO1, FNDC3B, DST, SMAD3, MYH9, TRIO, DOCK5, LAMC1, MSN, TBC1D8, HERC4, PICALM, AOPEP, APLP2, RERE, MBNL2, CEMIP, NFATC2, ASXL1, MYOF,
NAB1, CAPRIN2, BCAR3, HMGA2, RASAL2, PRELID2, PLS3, PDE4D, KLF5, FN1, FLNA, MACF1, CTBP2, PALM2AKAP2, MICAL2, RALY, EFNA5, PLEC, BRIP1, EXT1, IQCJ-SCHIP1, VMP1, ASPH, DDAH1, SMG1,
ANKRD33B, PLXNA2, NCEH1, HIVEP1, LUZP1, AGAP1, ANO6, NHS, PCBP2, ZSWIM6, SEPTIN9, WWTR1, CLIC4, CORO2A, PALLD, CSMD2, SAMD4A, SHC1, ACTN1, BHLHE40, AMOTL1, ATXN1, RPL3, NFAT5, ASCC3,
AFAP1L2, SLCO1B3-SLCO1B7, MTAP, BRD2, BLCAP, EP300, FAT1, WNK1, SEMA3C, TOM1L2, CFLAR, LAMA5, YAP1, MEIS2, SETX, ECE1, EEF2, RND3, PITPNC1, PMM2, TEAD1, EGR1, AGO2, ARHGAP29, CAMSAP2

Decreased expression (100):
- TIMP3 (TIMP metallopeptidase inhibitor 3)
- TPT1 (tumor protein, translationally-controlled 1)
- TMSB4X (thymosin beta 4 X-linked)
- NDRG1 (N-myc downstream regulated 1)
- GAPDH (glyceraldehyde-3-phosphate dehydrogenase)
- PTMA (prothymosin alpha)
- RPS6 (ribosomal protein S6)
- RPS21 (ribosomal protein S21)
- HSPA5 (heat shock protein family A (Hsp70) member 5)
- EMP1 (epithelial membrane protein 1)
- MTSS1 (MTSS I-BAR domain containing 1)
- TMSB10 (thymosin beta 10)
- NAMPT (nicotinamide phosphoribosyltransferase)
- PGK1 (phosphoglycerate kinase 1)
- B2M (beta-2-microglobulin)
- MEF2A (myocyte enhancer factor 2A)
- RPS8 (ribosomal protein S8)
- MT2A (metallothionein 2A)
- S100A10 (S100 calcium binding protein A10)
- STC1 (stanniocalcin 1)
- CLU (clusterin)
- RPS13 (ribosomal protein S13)
- CD55 (CD55 molecule (Cromer blood group))
- RPS3 (ribosomal protein S3)
- IL1RAPL1 (interleukin 1 receptor accessory protein like 1)
- YWHAZ (tyrosine 3-monooxygenase/tryptophan 5-monooxygenase activation protein zeta)
- ABI3BP (ABI family member 3 binding protein)
- RPS24 (ribosomal protein S24)
- ALCAM (activated leukocyte cell adhesion molecule)
- RPS25 (ribosomal protein S25)
- HLA-B (major histocompatibility complex, class I, B)
- RPLP2 (ribosomal protein lateral stalk subunit P2)
- RPS19 (ribosomal protein S19)
- FLNB (filamin B)
- NAV2 (neuron navigator 2)
- GRB10 (growth factor receptor bound protein 10)
- FTL (ferritin light chain)
- ARL6IP1 (ARL6 interacting reticulophagy regulator 1)
- RPL23 (ribosomal protein L23)
- S100A11 (S100 calcium binding protein A11)
- RPL12 (ribosomal protein L12)
- YWHAB (tyrosine 3-monooxygenase/tryptophan 5-monooxygenase activation protein beta)
- NUCKS1 (nuclear casein kinase and cyclin dependent kinase substrate 1)
- GOLGA4 (golgin A4)
- GNAS (GNAS complex locus)
- ERO1A (endoplasmic reticulum oxidoreductase 1 alpha)
- ERC2 (ELKS/RAB6-interacting/CAST family member 2)
- RPLP0 (ribosomal protein lateral stalk subunit P0)
- KCNMA1 (potassium calcium-activated channel subfamily M alpha 1)
- GARS1 (glycyl-tRNA synthetase 1)
- LDHA (lactate dehydrogenase A)
- RBM39 (RNA binding motif protein 39)
- RPL34 (ribosomal protein L34)
- RPLP1 (ribosomal protein lateral stalk subunit P1)
- ATP1B1 (ATPase Na+/K+ transporting subunit beta 1)
- CAV1 (caveolin 1)
- RPL11 (ribosomal protein L11)
- S100A2 (S100 calcium binding protein A2)
- IFITM3 (interferon induced transmembrane protein 3)
- DLG1 (discs large MAGUK scaffold protein 1)
- FUT8 (fucosyltransferase 8)
- IGF2 (insulin like growth factor 2)
- RPL8 (ribosomal protein L8)
- ARFGEF2 (ARF guanine nucleotide exchange factor 2)
- CANX (calnexin)
- NAP1L1 (nucleosome assembly protein 1 like 1)
- SLC35F3 (solute carrier family 35 member F3)
- NPEPPS (aminopeptidase puromycin sensitive)
- PSMA7 (proteasome 20S subunit alpha 7)
- SH3BGRL3 (SH3 domain binding glutamate rich protein like 3)
- RPL35A (ribosomal protein L35a)
- S100A6 (S100 calcium binding protein A6)
- RPL26 (ribosomal protein L26)
- RPL37 (ribosomal protein L37)
- ENO1 (enolase 1)
- RICTOR (RPTOR independent companion of MTOR complex 2)
- MT1X (metallothionein 1X)
- PRRC2C (proline rich coiled-coil 2C)
- CSTB (cystatin B)
- RPS12 (ribosomal protein S12)
- MYO10 (myosin X)
- PSD3 (pleckstrin and Sec7 domain containing 3)
- PTP4A2 (protein tyrosine phosphatase 4A2)
- RPL27A (ribosomal protein L27a)
- S100A9 (S100 calcium binding protein A9)
- ARPC5 (actin related protein 2/3 complex subunit 5)
- AHNAK (AHNAK nucleoprotein)
- CALB1 (calbindin 1)
- TM4SF1 (transmembrane 4 L six family member 1)
- RPS14 (ribosomal protein S14)
- P4HA1 (prolyl 4-hydroxylase subunit alpha 1)
- TAX1BP1 (Tax1 binding protein 1)
- FOSL1 (FOS like 1, AP-1 transcription factor subunit)
- HLA-E (major histocompatibility complex, class I, E)
- ARID4B (AT-rich interaction domain 4B)
- IFITM1 (interferon induced transmembrane protein 1)
- ARPC2 (actin related protein 2/3 complex subunit 2)
- ZMYND8 (zinc finger MYND-type containing 8)
- IRF2BP2 (interferon regulatory factor 2 binding protein 2)
- EIF1 (eukaryotic translation initiation factor 1)

Gene set: Balsalazide (sodium hydrate)_Hs 766T
Balsalazide (sodium hydrate) perturbation in Hs 766T cell line (Tahoe Therapeutics)
